MRPL54
Homo sapiens, CM4AI KOLF21J CRISPRi Gene Perturbation Atlas, Harmonizome

Up-regulated genes (212):
ENTREP2, RAB3GAP1, HEPHL1, MUC6, KLHL10, ADTRP, PI15, PCDHGA11, SRMS, PARD3, VPS37A, NRN1, SPEM1, CYP2C18, UPF3B, UNC93A, CUBN, ABI3, OR9Q1, C8orf48, ARHGDIB, FOXL3, DNM1, DGKH, PHAX,
ANKK1, SMPD1, NTN5, PHOX2A, FSCN3, NPIPA7, ABCA10, MSI1, GDA, AHSG, MUC17, KLHL38, ZNF624, C6orf163, VAV3, SH3TC2, WFDC13, TMEM176B, ZMYND10, KCNMB2, VAV1, MICA, CCDC27, HAL, METTL18,
B3GNT9, ASAH2, ACTG2, ZIC4, NDUFS4, PCDHGA7, PALB2, CST7, C6orf58, AQP1, KRT222, LRRC74B, FOXS1, RSPH6A, CAMTA2, POM121L2, SDR9C7, IL40, PPP2R2A, HAPLN2, TBPL2, POU4F1, FAM153A, ACAT2, CLEC1B,
TNFAIP6, TBC1D31, ACKR2, PTGER4, ECSIT, ERN2, NMUR1, WT1, NLRP9, SETD2, GRP, CATSPER3, SLC50A1, H2BC5, TRADD, TRAPPC3L, HES7, OR2L2, MYH6, ZNF468, SP6, POSTN, PXT1, ELOVL3, GPR35,
CLYBL, RNASE11, MAL, TGM7, ABCC9, SMIM45, ANGPTL8, MBLAC1, TSSK4, PVALEF, TCP11, SPOCK3, AADACL3, TNNI1, ODF4, GPR108, TNIP3, TBX1, LGI1, FRMPD1, RNF113B, CHRNB2, PBOV1, GFAP, SYT15,
SHISA8, OPRL1, L3MBTL4, SPOCK2, FBXO40, PRSS57, MS4A5, GC, PITX1, MSANTD1, LRRK2, GNA15, JMJD6, TMEM272, TMIGD3, CASQ1, RNF112, TEKT2, PLA2G4D, LBHD1, RHCG, HDAC9, TREH, CCNA1, TMPRSS11A,
RLBP1, C1QL2, ABCF3, LYL1, PANO1, EDDM3A, TRIM16, TLX3, OR56B2, PARP15, OMG, PIGZ, HRCT1, MZB1, PROB1, TSKS, SPDYE9, CIITA, OR14A2, CHI3L2, ELOA2, RRAD, ITGAL, CCDC179, TNFRSF18,
FUZ, OR52P1, C1QTNF9, FKBP1C, MUC5B, CD53, FFAR4, SSBP3, SNPH, PXDC1, IPO7, UBE4A, SLC10A6, COPZ2, OR7C1, CMKLR1, PKD2L1, SLC30A4, SLC5A7, MYO1A, ANKRD36B, RYR3, PAX3, SGPP2, HDDC3,
MRPL35, UGT2B4, GJA4, GABRR1, FOXL2, GREP1, BIRC3, GH2, CD28, EMCN, PADI4, ETV3L
